MW-STK33-1B
Homo sapiens, Enrichr library LINCS L1000 Chem Pert Consensus Sigs

Set type: genes differentially expressed after treatment with a drug or compound
Resource: https://maayanlab.cloud/sigcom-lincs/#/Download

Up-regulated or higher (247):
A2M ACTA1 ACTA2 ACTG2 ADGRF5 ADGRG2 ADIRF ADK AGR2 AK1 AMIGO2 ANGPT2 ANO1 ANOS1 ANXA6 ARHGDIB ARMCX1 ARMCX2 ARMCX6 ASCL1 ATP5MC2 BACE1 BASP1 BCHE BCL2A1
BEX1 BEX3 BHLHE41 BPHL BTG2 CAPN3 CAST CBR3 CCDC85B CCN1 CCN2 CCNE2 CD14 CD83 CDC20 CDH1 CDH11 CDK4 CDKN2A CDKN2C CES1 CHODL CHST1 CIB1 CKM
CLEC11A COL3A1 CORO1A COX7A1 CPE CRABP1 CRELD2 CSRP3 CTSH CX3CR1 CXCL8 CYP26B1 CYP4B1 CYTL1 DDX39A DDX3Y DEK DKK1 DLC1 DLK1 DMAC2L DTX4 EDNRA EFHD1 EGR2
EIF1AY EMP2 EMP3 ENC1 ENPP1 EPCAM FCGBP FERMT1 FIBP FJX1 FXYD6 G0S2 G3BP1 GMDS GOLGA8H GOLIM4 GPRC5B HBEGF HCK HERC6 HMGB2 HOPX ICAM2 ID3 IFI27
IFI44 IFIT1 IFT74 IGFBP4 IL1B IMPDH2 INAVA IQCK ISG15 ISLR ITM2A KANK2 KDM5D KLHL41 KRT19 KRT5 KRT7 KRT8 LAMB1 LAMC2 LAMP5 LEFTY1 LGALS1 LIMCH1 LIPG
LPXN LSM6 LYN MAB21L2 MAGED2 MARCKS MATN2 MB MCCC1 MDK MECOM MEIS1 MFAP2 MGP MLF1 MMP7 MMP9 MOXD1 MRE11 MRPL19 MRPS30 MSMB MX1 MXRA5 MYBPC1
MYH11 MYH2 MYL1 MYL2 MYO6 NANS NAP1L1 NASP NES NFIB NOTCH2NLA NPIPB3 NR4A2 NUBPL NUP85 NYNRIN OBSL1 OLFML3 OXA1L PAMR1 PAN2 PEG10 PEG3 PENK PFN2
PLCE1 PODXL POLG2 POSTN PPFIBP1 PPFIBP2 PPP1R9A PRR7 PRSS12 PTGIS PTPRN2 PTTG1 RAMP1 RASGRP3 RASSF2 RBP1 RBPJ RFTN1 RGCC RGS16 RGS4 RGS5 RPS4Y1 RRP8 S100A2
SELENBP1 SEMA5A SERPINB6 SERPINF1 SLC44A1 SLC75A1 SLPI SOBP SPA17 SPARC SPARCL1 SPINK1 SRGN SRPX SSRP1 STK10 SWAP70 SYT17 TACSTD2 TBCD TCN1 TEAD1 TESC TFF1 TFF3
THBD THBS1 TIMM22 TIMP3 TMT1A TNNC1 TPM3 TPPP3 TRIP13 TSPAN8 TTN TUBA1A TYROBP TYRP1 UCHL1 UCP2 UPK1B VPS28 WFDC2 WT1 ZFHX4 ZIC1

Down-regulated or lower (244):
IGF2BP3, CD3E, CA2, CUL1, ANPEP, IL15, CPD, CYBB, AOX1, CAB39, LPAR6, PCBP2, AKR1C3, AKR1C1, LEF1, ADA2, WASHC4, RESF1, SCN3A, RNF187, TPP1, TSPAN7, CEBPB, PPP2CB, CCNG2,
DCK, SGK1, HMOX1, PIM2, TMEM70, WNT5A, SLC38A1, ERAP1, APOB, PTER, MDFIC, NQO2, SLC38A2, MAN2A1, CHST2, ITGA6, BSG, CASP2, ANKMY2, TXNL4B, PALM, SORBS1, TAL1, SLAMF7, SBNO2,
FOXO1, DNAJB9, SOD2, R3HDM4, SERINC5, IDO1, AIM2, FZD6, RAPGEF2, CD86, HACD3, AP3D1, STAM, PSMA2, TNC, DEPP1, RCBTB2, RNF11, CXCL13, RNF6, NIT1, EPN2, CIDEC, MFF, PPP2R5E,
CLCN3, IL6ST, PGGHG, TMEM106B, ZBTB11, GALNT14, ZDHHC6, HNRNPL, CXCL10, SLC3A2, DYRK1A, SPINT1, ENAH, PI3, RHOH, TRIB2, EIF5A, CD3G, ST13, VAMP1, OAT, DNTT, HOXB2, OGT, TLE4,
ALDH3A2, SIAH2, PDZK1IP1, PRKAR2B, FKBP5, BRD4, BAG3, DESI1, TRAPPC3, FZD5, FHL1, HBD, ZNF512B, TNFRSF12A, ZNF12, SCARB2, NACC2, LY96, DPP4, MT1G, MAPK6, EIF2S3, SMAD1, FYB1, ARHGEF4,
ZNF318, S100A12, CSTA, SPOCK1, ADNP, HMG20B, IMPA2, REG1A, SNX10, NELL2, ATF4, MOCOS, MMD, IL15RA, SLC6A8, CHI3L2, SPEN, CITED2, NPTX2, IRF2, MT1X, IL17RA, ZNF91, CCR2, GNA15,
TGFBI, CCDC86, ITK, ADAM10, AKR1B1, PYCR1, CSGALNACT1, SLCO4A1, AKAP7, KLHL21, OSBPL3, EIF1, PSAT1, ADA, CXCL5, NCKAP1, ACTB, RASGRP1, ITPRID2, TPD52L2, ME2, TMPRSS2, DNAJA3, LRIF1, ANKRD10,
SLC22A5, STK17A, CNN2, FUT8, CLDN15, MAP2K1, CLC, APOL6, IKZF1, EPHX2, PSMB9, ARHGEF3, NLK, TNFSF10, DSE, JCHAIN, PPL, MT1M, NDFIP1, ASNS, PRDX2, NNMT, CHAC1, HLA-G, CD2,
NLRP2, TRIB3, KHDRBS3, SLC16A1, SLC30A1, NEK7, TFEC, TMEM259, FCER1A, RUNX1, HERPUD1, LEPROT, CCN3, TIMM9, P2RY14, GYPC, ARMC1, MXI1, ADM, AVPI1, SLC4A1, SELL, MFHAS1, RRS1, BLVRB,
LGALS2, GLUD2, SRC, ITGA8, IL7R, ZNF586, IL32, CPA3, MAFB, SLC7A1, IRS2, CXCL11, BACH1, FSD1, DDIT4, LOX, SC5D, RCAN1, STC2
